Gene set: Sulfaphenazole-1695 mg/kg in Water-Rat-Liver-1d
Species: Rattus norvegicus
Database: Enrichr library DrugMatrix
Set type: genes differentially expressed in rat or human cells and tissues after a compound
Resource: https://ntp.niehs.nih.gov/drugmatrix/

Up-regulated or higher (282):
Cbs, Psmd4, Rsl1d1, Ugt2b15, Cyp2c6, Gclc, Map2k5, Bola3, Rps8, Capn9, Cpt2, Rpl6, Psmd9, Slc27a2, Rtcb, Emc2, Enpp3, Eef2, Eci3, Psma6, Mal2, Hypk, B3gnt7, Spc24, Pef1,
Ece1, Hacl1, Acaa1b, Fetub, Cpn1, Mrps35, Hspa8, Bcap31, Cyp3a18, Oas1k, Txn1, Tcp1, Psmb7, Acy1, C10h1orf35, Cox5a, Serping1, Prps1, Sh2b1, Creg1, Lactb2, Akr1d1, Lgals8, Alb, Irf9,
Calm2, Tacr1, Prdx1, Sdhd, Gstt3, Tmem223, Slc39a4, Psmb2, Tmem82, Herpud1, Rbbp7, Tubb4b, Prph, Rps17, Ces1c, Pts, Nnat, Rab11a, Shmt2, Popdc2, Cox19, Usp14, Ptpn3, Fam3a, Akr7a3,
Acsl4, Cope, Eif2s2, Reep6, Dazap1, Nploc4, Gars1, Psma4, Dctpp1, Mfsd2a, Cyp2c22, Alad, Cltc, Rack1, Zfp354a, Nqo1, Rheb, Ppcs, Ppp4r3a, Selenbp1, Cxcl12, Pck1, Masp2, Hspe1, Eif2s1,
Nherf1, Hspb8, Furin, Azgp1, Commd5, Cavin3, Mif, Sod1, Cdk1, Tsku, Rpl35a, Spon2, Alas1, Rex1bd, Marchf6, Psmb3, Rps5, RGD1564906, Clu, Ugdh, Tpsb2, Ap2m1, Sult1a1, Ccdc47, Pgrmc1,
Retsat, G0s2, Rpl21, Lamp2, Aldh3a2, Sult2a1, Mag, Irak1, Agpat2, Gamt, Pgk1, Eif4e2, Rpl29, Hsd17b12, Pnpla2, Abcb6, Hoga1, LOC100125365, Mpst, Fmo5, Irf7, Cops4, Psmb4, Dnajc3, Uggt1,
Upb1, Nr0b2, Psme2, Sar1b, Tmem150a, Apoe, Ola1, Rexo2, Ythdf3, Uqcrh, Psma1, Tmed9, Btf3, Cyp4f6, Zwint, Emc3, Atp5mc1, Pdlim1, Aox1, Acox1, Slc10a1, Cycs, Ehhadh, Lrpprc, Ptpn21,
Psmc2, Adh4, Adh1c, Prdx2, Pnpt1, Mrfap1, Psmc5, Rpl10a, Akr1c14, Slc22a18, Sdc2, Pgam1, Pon2, Ran, Psmd12, Rps15, Tpt1, Lamtor1, Psmc4, Pcca, Ephx2, Tmem14c, Hsd17b2, Cldn3, Psmd11,
Haao, Ak3, Ybx1, Slc3a2, Rpl32, Glyatl2, Dpp4, Rps3a, Ephx1, Cyb5a, Dhrs3, Isca2, Stmp1, Tbce, Hmgb1, Abcb11, Timm13, Stmn1, Abcc2, Insig2, Ces1e, Naxe, Acta2, Slc25a3, Abhd8,
Msmo1, Pold4, Rapgef4, Psmd2, Hpn, Gsta2, Psmc1, Gsr, Mcrip2, Acadm, Kifc1, Tfrc, Psma5, Ndufb10, Rpl12, Clpp, Slc48a1, Hmgn3, Ctsd, Osgin1, Ewsr1, Crat, Cyp3a23-3a1, Tgoln2, Farsb,
Etfb, Psmd5, Bola1, Agt, Hikeshi, Stbd1, Hmgcr, Fth1, Cept1, Rpsa, Tat, Ufsp2, Acaa2, Anpep, Fbp1, Rpl39, Eif4a1, UGT1A6, Gclm, Os9, Ang, Hadhb, Psmd13, Mrpl17, Anapc2,
Hrg, Gstm1, Akr1a1, Psmd3, Hmox1, Acadvl, Plat

Down-regulated or lower (318):
Cmpk1, Tmem11, Cd302, Phb2, Znrf1, Tln2, Nap1l4, Wbp1l, Rps11, Acox2, Perp, Cdh1, Zfyve21, Atp6v1c1, Scn4a, Ndufa3, Spp2, Dlc1, Nfe2l2, Pex19, Macrod1, Mgmt, Lmbrd1, Zfp36l1, Hspa5,
Pklr, P4hb, Fmo1, Adtrp, Hmga2, Ccr5, Sparc, Plpp3, Rps20, Ctsf, Lrba, Hadh, Fbxw5, Smpd1, Acp2, Acadl, Cdh17, Fads2, Rps19, Stac3, Mpc1, Serpini2, Mcee, S100a16, C9,
Arhgef19, Tspan12, Snx5, Adipor2, Ddc, Gk, Yipf5, Gckr, CES5, Pfkfb1, Pmvk, Gck, Hsd3b7, Rnf128, HSD3B, LOC120101643, Ivns1abp, Mgat4b, Rarres2, Apoc1, Rpl18, Gdi2, Esd, Tmem50a, Uxt,
Abi1, Pnrc1, Abtb2, Cd74, Nsdhl, Rbp1, Pnrc2, Rbm8a, Orm1, Vegfa, Mgst1, Pole4, Naxd, As3mt, Ndufs7, Rcl1, Usp38, Ei24, Nit1, Acsl1, Itpa, Pkdcc, Fasn, Msrb1, Acsl3,
Mrps16, Stt3b, Ankrd13c, Nrep, Pabir1, Cadps2, Pigr, Tuba1b, Gnmt, Clpx, Gbe1, Capn15, RGD1565157, Asic3, C3, Serpind1, Scp2, Gadd45gip1, Ttc13, Gpha2, Mtch2, Cideb, F10, Ndufb11, Mrps24,
Ndufa5, Apoa1, Cp, Hsbp1, Slc19a2, RGD1565889, Acss2, Dusp2, Adora3, Cela1, Hao2, Otc, Vps51, Pdia3, Avpr1a, C13h1orf115, Dusp3, Magt1, Kynu, Cuta, Gsta3, Coa5, Bcas2, Selenof, Ccl6,
Serf2, Tmem176a, Fndc3a, Itih3, Sec11a, Nipsnap3a, Fads1, Peli1, Lcat, H1f0, Gc, Ndufb5, Pgap6, A2m, Rab29, Hspb3, Idi1, Dnpep, Apoa2, Fbxo9, Canx, Ibsp, Pttg1ip, C2, Bach1,
Yipf1, Sec11c, Gldc, Slc25a30, Nptxr, Atp5f1c, Psme1, Htra1, Atp5mc3, Lrrc42, Eef1b2, Smim14, Kcna2, Vkorc1, Mrpl18, Banf1, Vtn, Etf1, Ppp1r3c, Hp, Npc2, Pah, Ldhal1, Serpina3n, Comt,
Secisbp2l, Cdc42, Pon1, Dnase1l3, Mrps7, Tst, Anapc5, Plbd2, Cyp7a1, SULT1C1, Dgat2, Pemt, Dmgdh, Apoa5, Arf5, Stat3, Ldhd, Pecr, Mrps5, Copb2, Ghdc, C4bpb, Swi5, St3gal6, Mmp2,
Pacc1, Tmem205, Manf, Ssr3, Nit2, Kdelr2, Cdo1, Slc37a4, Itih4, Cyp51, Pxmp2, Rnf19a, Cxxc5, Lamtor2, Carhsp1, Acad8, Tyrobp, Serpina3c, Asgr1, Tsc22d1, Depp1, Sub1, Dpys, Mtarc2, Nubp1,
Wfdc2, Akr1c3, Bri3, Stip1, C18h18orf32, Rrp7a, Lage3, Sephs2, Lypla1, Ttn, Adi1, Cpb2, Selenop, Ldha, Rnase4, Pfdn5, Lhpp, Cbr4, Serp1, Cyp2a2, G6pc1, Ccz1, Sdhb, Apcs, Pccb,
Slc7a12, Slc40a1, Plau, Acly, Txnip, Abca8a, Clp1, Rpl10, Cth, Ca3, Cfi, S100b, Atp6v1h, Uqcrc2, Bckdhb, Ltap1, Fkbp11, Sult1e1, Cdc50a, Prkd3, Khk, C1s, Fcna, Nt5e, Serpina10,
Fabp7, Lman1, C4bpa, Tmed7, Smad5, Glul, Lamp1, Nrbp2, Nfatc4, Prdx4, Stap2, Ppa1, Ahcy, Snw1, Nlgn2, Katnbl1, Arg1, Nme2
